# Decreased resistance to drug in CH12F3, Mitomycin C 25 nM

Organism: Mus musculus
Source: BioGRID ORCS
Library: CRISPRn targeted mouse library (Liu, 2020) (CRISPRn, knockout, Cas9)
Format: Pool, negative selection
Genes scored: 566
Analysis: MaGeCK
Hit criterion: Score.1 (p-Value) < 0.05 AND Score.2 (FDR) < 0.05
Study: Liu X (2020), PMID 32355287

The authors combined chemical screens using 36 DNA-damaging compounds with targeted CRISPR knockout screens focused on 414 DNA repair genes in the mouse CH12F3 lymphoma cell line.

Hits (63):
- Fancg (Fanconi anemia, complementation group G): p-Value 4.96e-06
- Rfwd3 (ring finger and WD repeat domain 3): p-Value 4.96e-06
- Fancb (Fanconi anemia, complementation group B): p-Value 4.96e-06
- Epc2 (enhancer of polycomb homolog 2): p-Value 2.48e-05
- Tfrc (transferrin receptor): p-Value 2.48e-05
- Mcm9 (minichromosome maintenance 9 homologous recombination repair factor): p-Value 4.47e-05
- Pole2 (polymerase (DNA directed), epsilon 2 (p59 subunit)): p-Value 4.47e-05
- Rpa3 (replication protein A3): p-Value 7.44e-05
- Fancd2 (Fanconi anemia, complementation group D2): p-Value 8.44e-05
- Fan1 (FANCD2/FANCI-associated nuclease 1): p-Value 8.44e-05
- Rev1 (REV1, DNA directed polymerase): p-Value 8.44e-05
- Tonsl (tonsoku-like, DNA repair protein): p-Value 8.44e-05
- Pcna (proliferating cell nuclear antigen): p-Value 9.43e-05
- Ercc1 (excision repair cross-complementing rodent repair deficiency, complementation group 1): p-Value 0.000213
- Fancf (Fanconi anemia, complementation group F): p-Value 0.000253
- Slf1 (SMC5-SMC6 complex localization factor 1): p-Value 0.000263
- Rnaseh2a (ribonuclease H2, large subunit): p-Value 0.000273
- Fanci (Fanconi anemia, complementation group I): p-Value 0.000273
- Smc1a (structural maintenance of chromosomes 1A): p-Value 0.000283
- Brcc3 (BRCA1/BRCA2-containing complex, subunit 3): p-Value 0.000283
- Polq (polymerase (DNA directed), theta): p-Value 0.000362
- Atr (ataxia telangiectasia and Rad3 related): p-Value 0.000412
- Fancc (Fanconi anemia, complementation group C): p-Value 0.000412
- Abraxas1 (BRCA1 A complex subunit): p-Value 0.000471
- Rfc1 (replication factor C (activator 1) 1): p-Value 0.000481
- Baz1b (bromodomain adjacent to zinc finger domain, 1B): p-Value 0.000491
- Trrap (transformation/transcription domain-associated protein): p-Value 0.00062
- Hspd1 (heat shock protein 1 (chaperonin)): p-Value 0.00065
- Fanca (Fanconi anemia, complementation group A): p-Value 0.00071
- Helq (helicase, POLQ-like): p-Value 0.000739
- Thoc1 (THO complex 1): p-Value 0.000819
- Smc3 (structural maintenance of chromosomes 3): p-Value 0.000829
- Mad2l2 (MAD2 mitotic arrest deficient-like 2): p-Value 0.000869
- Ube2t (ubiquitin-conjugating enzyme E2T): p-Value 0.000908
- Exo1 (exonuclease 1): p-Value 0.000938
- Brip1 (BRCA1 interacting protein C-terminal helicase 1): p-Value 0.00106
- Babam1 (BRISC and BRCA1 A complex member 1): p-Value 0.00107
- Rad9a (RAD9 checkpoint clamp component A): p-Value 0.00112
- Ruvbl1 (RuvB-like AAA ATPase 1): p-Value 0.00116
- Cenps (centromere protein S): p-Value 0.00131
- Hinfp (histone H4 transcription factor): p-Value 0.00145
- Ruvbl2 (RuvB-like AAA ATPase 2): p-Value 0.00148
- Ercc4 (excision repair cross-complementing rodent repair deficiency, complementation group 4): p-Value 0.00153
- Rad51 (RAD51 recombinase): p-Value 0.00155
- Mtor (mechanistic target of rapamycin kinase): p-Value 0.0019
- Faap100 (Fanconi anemia core complex associated protein 100): p-Value 0.00192
- Fancl (Fanconi anemia, complementation group L): p-Value 0.00193
- Slx1b (structure-specific endonuclease subunit SLX1B): p-Value 0.00193
- Supt6 (SPT6, histone chaperone and transcription elongation factor): p-Value 0.00223
- Rtel1 (regulator of telomere elongation helicase 1): p-Value 0.00224
- Fancm (Fanconi anemia, complementation group M): p-Value 0.00236
- Mus81 (MUS81 structure-specific endonuclease subunit): p-Value 0.00237
- Hmgb1 (high mobility group box 1): p-Value 0.0025
- Lig4 (ligase IV, DNA, ATP-dependent): p-Value 0.00343
- Rpl13a (ribosomal protein L13A): p-Value 0.00358
- Uimc1 (ubiquitin interaction motif containing 1): p-Value 0.00377
- Cdca5 (cell division cycle associated 5): p-Value 0.00381
- Chaf1b (chromatin assembly factor 1, subunit B): p-Value 0.00382
- Lars1 (leucyl-tRNA synthetase 1): p-Value 0.00423
- Msh2 (mutS homolog 2): p-Value 0.00436
- Rpa1 (replication protein A1): p-Value 0.00512
- Smc6 (structural maintenance of chromosomes 6): p-Value 0.00521
- Pola1 (polymerase (DNA directed), alpha 1): p-Value 0.00548

Cells: CH12F3 (Lymphoma Cell Line)
Setup: Drug Exposure, 12 Days, Mitomycin C 25 nM
Phenotype: response to chemicals
